AE-05-CB45_0.01uM
Homo sapiens, Harmonizome dataset NIBR DRUG-seq U2OS MoA Box Gene Expression Profiles

Dose=0.01uM, Tubastatin A, Histone deacetylase-6 inhibitor;HDAC 6/8 targeting HDAC6 (Novartis, 49850262)

Link: https://pubchem.ncbi.nlm.nih.gov/compound/49850262
Set type: drug perturbation
Association: gene-drug perturbation associations by differential expression of gene following drug perturbation
Measurement: gene expression by RNA-seq

Increased expression (23):
CCT3 CD151 SERTAD1 URGCP-MRPS24 LGALS3BP MYL6 THOC6 RPL8 ENO1 MED24 SRMS PEF1 TUBB PLEC CRTAP MAGED1 NTMT1 PTRHD1 GSTP1 CPSF4 LCMT1 HSP90AA1 PFN1

Decreased expression (7):
- SDHD (succinate dehydrogenase complex subunit D)
- RPS12 (ribosomal protein S12)
- RPL7A (ribosomal protein L7a)
- NME2 (NME/NM23 nucleoside diphosphate kinase 2)
- TPT1 (tumor protein, translationally-controlled 1)
- RPL36AL (ribosomal protein L36a like)
- UBE2J1 (ubiquitin conjugating enzyme E2 J1)
